# Pairs Middle Donor Age GSE51518 1

Organism: Homo sapiens
Source: Enrichr library RNAseq Automatic GEO Signatures Human
Set type: genes differentially expressed between conditions of a GEO RNA-seq study

Up-regulated or higher (250):
FAM90A24, COXFA4, TPM2, SLC2A13, CCDC91, SEC23A, RPSAP69, CCNB1IP1, TFRC, MFF, CDKN1A, AC092651.1, CDR1, OLFM2, TMX3, PRKAG2, PPM1H, DDX50P2, NTN5, DOK6, PTPN13, MID2, CNKSR2, GREM1, ELL2,
RP11-162P23.2, FOXP2, SEMA6A, KIZ, FAM171B, PDE4DIP, GAREM1, ALDH2, HOXA5, IL34, IFRD1, FIGN, RP11-439L8.2, FBLIM1, SCRN1, RP1-278E11.3, ATP2A2, SPATS2, TDRD6, ARHGEF5, HEMK2, ADGRL2, HOXA11, LMAN1, TAF13,
ERN1, LPAL2, RP11-488C13.1, SEC24D, ZNF425, LPP, TPM4, TRPC3, GFRA1, MAGI2, NDFIP2, CCN4, RP11-673C5.1, OR1H1P, PRKAA1, RP11-1415C14.4, FTL, BEST1, ACBD3, AKIRIN1, HSPE1P3, PRICKLE2, IARS1, ITGAV, CCDC68,
SNTB1, MACROD2, HOXA6, TSPAN18, VWA8, ANO4, ST20-MTHFS, PAPPA2, PRKACB, MYL5, TRABD2B, KLHL28, RP11-651P23.4, PRKN, SNX13, CH507-9B2.4, NREP, MRPS21P1, RNF6, AHR, CCN1, RTN2, SIX4, FOXO3B, DAAM1,
KCNT2, C1orf54, SH3BGR, PDE3A, INPP5F, FOXN3, TCAF1, ALDH18A1, ZNF12, FAM50B, PCDH7, DENND10P1, ZNF578, SPATA9, SYNC, L3MBTL3, AC016739.2, COX19, PXDC1, RPS3AP25, DHRS3, PLG, AKAP12, PCDHB5, CHCHD7,
FHIT, TSPAN12, ZNF773, MTMR2, JMY, SCN9A, ACKR3, RPL7P9, ZC3H12B, RPS3AP44, CSRNP3, EEF1B2P4, DPY19L2P3, REXO2, FHL1, IGF2R, RP11-114H7.1, ARB2A, RPS4XP6, LCNL1, RPL23AP49, CLINT1, RP11-165H4.2, EEF1GP5, TPTE2P1,
GRIK2, RPL3P3, BHMT, MPRIPP1, ARHGAP20, DENND10, COL5A2, PLPPR4, PTGFRN, RPS2P48, SLITRK5, LCA5, GLRX, TIGD2, CCND2, COL3A1, SLC38A6, PDE4DIPP4, AKT3, ABCB4, ADAM22, IFT20, CLEC18A, AC009022.1, UCHL1,
ANKRD6, ANKRD30B, RP11-321N4.5, TOGARAM1, JAZF1, AFF1, TENT5B, FTLP2, P2RY1, MEGF6, RPSAP61, METTL22, ELN, CRISPLD2, RUNDC3B, HOXA2, SSH1, JCAD, DNAJC19P9, RPSAP17, GPC6, LIMK1, USO1, UBE2H, BX004987.1,
GLIS1, LIPT2, MLH3, ARHGEF16, EEF1B2P3, AL590235.1, GSDME, GPAM, LDOC1, DNAJC12, SLC25A51, SARDH, OSTC, GULP1, PPP3CA, DRC11, SPARC, UBE2E2, PLCG2, GLTPD2, AC004980.9, TRIM61, CCSER2, IFT81, RBM22P2,
ARHGAP15, DENND4A, DYNLT5, NHLRC4, MCOLN3, ABCC1, IMMP2L, MAPK10, CTC-398G3.2, ATF4P3, CMBL, SLC39A10, SEMA3C, TNIK, NR2F1, PRAG1, FAP, ENAH, MTURN, ANKRD53, SUMO1P3, RYBP, STAC, FBXO30, CPM

Down-regulated or lower (250):
ABCG1, AC019097.7, AC026248.1, ADAT3, ADGRE2, ADIRF, AKT1, AL136097.1, AL354828.2, AMDHD1, ANKFN1, AP1S2, APOL2, AQP11, AUTS2, B3GNT4, C21orf91, CA5B, CARHSP1, CATSPERT, CAVIN3, CDKN2C, CGNL1, CHST14, CLNK,
CNP, COMMD4, CPT1C, CRIP1, CRIP2, CSF2RB, CTB-33G10.1, CTD-2124B8.2, CTD-2561J22.2, CTD-2666L21.1, CUZD1, CXCR5, CYP4F3, DHTKD1, DHX33, DLEC1, DNAH11, DNAJA1, DNAJC22, DYNC2I2, EBP, EEIG2, EHD4, ELL3, ELMO1,
EMP2, ENO1P1, ENO1P4, ESYT3, EVA1C, FAM180A, FAM78A, FBXL2, FCRL5, FHOD3, FN3KRP, FOXD2, FUZ, GALNT12, GAREM2, GJA3, GMFG, GMPR, GOLGA2P5, GOLM1, GPS2, GRIP2, GRPR, GTPBP1, HAMP,
HDAC6, HELZ2, HEY1, HMGB1P8, HOXB2, HOXB5, HOXB6, HOXB7, HOXB8, HRNR, HSPA12A, HYLS1, IDH3B, IFI35, IGFLR1, IGHVII-30-43, IHO1, IL22RA1, IRF2BP1, IRF3, IRF9, IRX5, JAK2, KCTD14, L2HGDH,
LAP3, LFNG, LGALS9, LLGL2, LURAP1, LYPD5, MAD2L2, MAS1, MED25, MEF2B, MFHAS1, MICE, MKRN3, MRPL14, MSL3B, MTHFD1, MYD88, NANOG, NARF, NCAM1, NCF2, NCMAP, NEURL1, NFATC2IP, NKX3-1,
NPIPP1, NPM1P9, NRGN, NSMCE4A, NUP188, OGG1, P4HTM, PABIR3, PAOX, PBX4, PCDHGA8, PCDHGB1, PCDHGB2, PCDHGC4, PGP, PHF7, PHLPP1, PKN3, PLEKHA4, PLPP7, PMF1-BGLAP, PNPT1, POC1B-GALNT4, POLH, PPEF2,
PROB1, PSG1, PSG11, PSG5, PSG6, PSPC1, PTPRC, PYGO2, RAB24, RAPGEF5, RASGRP1, RBBP7, RBPMS2, RNF212, RP11-100N21.1, RP11-123K3.4, RP11-34P1.2, RP11-434D12.1, RP11-551L14.4, RP11-566K11.2, RP3-403A15.5, RP4-701O16.5, RP5-1021I20.4, RPL21P119, RPS7P11,
RPS9P1, RTEL1-TNFRSF6B, RUBCN, RUSC1, SAMHD1, SAPCD1, SCARA3, SDR42E1, SEC11C, SEMA6B, SERPINB7, SFMBT1, SGCA, SHMT1, SHPK, SLC22A20P, SLC29A1, SLC2A8, SLC6A6, SNRNP35, SNX15, SOX11, SP9, SPAG7, SPDYE1,
SPTLC2, SRP9P1, ST8SIA4, STMND1, SUSD5, SV2A, SYNE2, TAF6L, TAF7L, TDRD7, TENM4, THEM6, TIE1, TLDC2, TMEM109, TMEM171, TNFSF10, TNK1, TRAFD1, TREH, TRHDE, TRIM21, TRIM26, TRIM55, TRIM7,
TTF2, UBE2FP1, UBE2Q2P16, USP18, VCAM1, VNN1, VPS72, WNT11, WNT9A, XRCC6P2, YBX1P10, YPEL1, ZBTB42, ZBTB46, ZC3H4, ZDHHC12, ZNF208, ZNF273, ZNF430, ZNF530, ZNF675, ZNF714, ZNF833P, ZNF969P, ZNFX1

Study: GSE51518
